# Implicated risk gwas examples loci, PMC6279436 (Table9)

Organism: Homo sapiens
Source: Enrichr library Table Mining of CRISPR Studies
Set type: hits from tables of published CRISPR screens

Genes (9):
FTO PPARG TCF7L2 KCNJ11 SLC30A8 KCNQ1 CDKAL1 HNF1B HNF1A

Study: PMC6279436
